CPC006 NCIH596 6H-BRD-K56343971-10.0
Homo sapiens, Enrichr library LINCS L1000 Chem Pert

Set type: genes differentially expressed after treatment with a drug or compound
Resource: https://clue.io/

Up-regulated or higher (61):
- AAK1 (AP2 associated kinase 1)
- ABCC3 (ATP binding cassette subfamily C member 3)
- APEH (acylaminoacyl-peptide hydrolase)
- ARG2 (arginase 2)
- ARID5A (AT-rich interaction domain 5A)
- ASMT (acetylserotonin O-methyltransferase)
- ASRGL1 (asparaginase and isoaspartyl peptidase 1)
- ATG12 (autophagy related 12)
- ATP6V0C (ATPase H+ transporting V0 subunit c)
- ATXN7L1 (ataxin 7 like 1)
- B9D2 (B9 domain containing 2)
- BAHD1 (bromo adjacent homology domain containing 1)
- BAZ2A (bromodomain adjacent to zinc finger domain 2A)
- C2CD5 (C2 calcium dependent domain containing 5)
- CA4 (carbonic anhydrase 4)
- CDC14A (cell division cycle 14A)
- CEP72 (centrosomal protein 72)
- CEP76 (centrosomal protein 76)
- CHRNA9 (cholinergic receptor nicotinic alpha 9 subunit)
- COL8A2 (collagen type VIII alpha 2 chain)
- COPS8 (COP9 signalosome subunit 8)
- CRB1 (crumbs cell polarity complex component 1)
- DDX31 (DEAD-box helicase 31)
- DDX60 (DExD/H-box helicase 60)
- DENND5B (DENN domain containing 5B)
- DNTTIP2 (deoxynucleotidyltransferase terminal interacting protein 2)
- EDA (ectodysplasin A)
- EIF4B (eukaryotic translation initiation factor 4B)
- ERLIN1 (ER lipid raft associated 1)
- FAM234B (family with sequence similarity 234 member B)
- FUT9 (fucosyltransferase 9)
- GDI2 (GDP dissociation inhibitor 2)
- GRID2 (glutamate ionotropic receptor delta type subunit 2)
- H3C11 (H3 clustered histone 11)
- HDC (histidine decarboxylase)
- HEATR1 (HEAT repeat containing 1)
- HHLA1 (HHLA1 neighbor of OC90)
- IFNA2 (interferon alpha 2)
- IL22RA1 (interleukin 22 receptor subunit alpha 1)
- KLHL27 (kelch like family member 27)
- LOC644450
- MAP2K7 (mitogen-activated protein kinase kinase 7)
- MFNG (MFNG O-fucosylpeptide 3-beta-N-acetylglucosaminyltransferase)
- MNAT1 (MNAT1 component of CDK activating kinase)
- PCMT1 (protein-L-isoaspartate (D-aspartate) O-methyltransferase)
- RAB3GAP2 (RAB3 GTPase activating non-catalytic protein subunit 2)
- RHOV (ras homolog family member V)
- SNCA (synuclein alpha)
- STX1A (syntaxin 1A)
- TANK (TRAF family member associated NFKB activator)
- TCF12 (transcription factor 12)
- UBE3C (ubiquitin protein ligase E3C)
- XPNPEP2 (X-prolyl aminopeptidase 2)
- ZSCAN18 (zinc finger and SCAN domain containing 18)
- ZSCAN2 (zinc finger and SCAN domain containing 2)
- ZSCAN5A (zinc finger and SCAN domain containing 5A)
- ZSWIM1 (zinc finger SWIM-type containing 1)
- ZWILCH (zwilch kinetochore protein)
- ZWINT (ZW10 interacting kinetochore protein)
- ZXDB (zinc finger X-linked duplicated B)
- ZXDC (ZXD family zinc finger C)

Down-regulated or lower (43):
ABCG1, ALDOC, APOE, ASF1A, B4GALT1, BMS1, BRD3OS, BSPRY, CBLB, CCR1, CD4, CDC14B, CENPC, CNOT8, COPS8, CORO1A, DICER1, DRAM1, DRD1, DUSP4, EML3, ETF1, HFE, HLF, HLTF,
HSPH1, IFI44L, IGHM, IL1R1, IL21R, LHX1, MELK, MTCL1, NR0B1, NR0B2, NRG1, PTPN21, RASGRF1, TM4SF1, TMEM109, WDR83OS, ZNF10, ZNF586
